Organism: Homo sapiens
Source: Enrichr library Table Mining of CRISPR Studies
Set type: hits from tables of published CRISPR screens

Genes (27):
- TUBA1A (tubulin alpha 1a)
- HSPA1L (heat shock protein family A (Hsp70) member 1 like)
- BCAP31 (B cell receptor associated protein 31)
- PRKDC (protein kinase, DNA-activated, catalytic subunit)
- MDN1 (midasin AAA ATPase 1)
- HSPA9 (heat shock protein family A (Hsp70) member 9)
- TUBB2A (tubulin beta 2A class IIa)
- VCP (valosin containing protein)
- IRS4 (insulin receptor substrate 4)
- HSPA5 (heat shock protein family A (Hsp70) member 5)
- CANX (calnexin)
- SGTA (small glutamine rich tetratricopeptide repeat co-chaperone alpha)
- NUCLEOLIN (nucleolin multifunctional protein)
- ATP5F1A (ATP synthase F1 subunit alpha)
- RPN2 (ribophorin II)
- ATP5F1B (ATP synthase F1 subunit beta)
- NUP210 (nucleoporin 210)
- ATP2A2 (ATPase sarcoplasmic/endoplasmic reticulum Ca2+ transporting 2)
- GCN1 (GCN1 activator of EIF2AK4)
- TUBB3 (tubulin beta 3 class III)
- STK38 (serine/threonine kinase 38)
- HSPA8 (heat shock protein family A (Hsp70) member 8)
- ERLIN2 (ER lipid raft associated 2)
- HSPA1A (heat shock protein family A (Hsp70) member 1A)
- TUBB1 (tubulin beta 1 class VI)
- RPN1 (ribophorin I)
- SLC25A3 (solute carrier family 25 member 3)

Gene list: Xflag purified affinity peptides sample, PMC5484543 (Table1)
Study: PMC5484543
